Mus Timepoints Ear Clip GSE78130 1
Mus musculus, Enrichr library RNAseq Automatic GEO Signatures Mouse

Study: GSE78130
Set type: genes differentially expressed between conditions of a GEO RNA-seq study

Up-regulated or higher (250):
Pcdh7, Pnkd, Ca6, Bsn, S1pr5, D630003M21Rik, Gapvd1, Zfp329, Zfp866, Map2, Fam20b, Tspan10, Pigg, Zfp966, Nav3, Zfp185, Tspan9, Uggt2, Ache, Zfp759, Fbxo9, Tyw2, Nkd2, Cntnap1, Zfp72,
Dsg1b, Gck, Zfp266, Ttc3, Fer, Rtn4rl1, Znrf2, Adamtsl3, Paqr5, Slc26a2, Rab30, Atat1, Ankhd1, Gm10647, Zbtb26, Rbmx, Top6bl, Sec24a, Slc60a2-ps2, Pak1, Arl10, Mthfr, Gm45062, Trmt2b, Zfp324,
Slc5a9, Cd82, Mdm4, Nlrp10, Ffar2, Ly6g6e, Sntb1, BC027072, Tmc5, Acadsb, Zfp60, Septin8, Fgf11, Zfp780b, Cdkl5, Hepacam2, Cd209a, Tril, Atp10b, Bcl2l14, Dlg2, Sema3d, Adamts1, Zfp935, Zfp827,
Gm17970, Pggt1b, Adgre4, GM45233, Glt8d2, Cacna1e, Frem2, Skint5, P2rx2, Vipr1, Srcin1, Cyp4f37, Has3, Dcaf17, Slc11a2, Map9, Crispld1, Hmgxb4, Col4a5, Mettl4, Tbc1d8b, Cryl1, Exph5, Ahcyl2, Gm45234,
6430550D23Rik, Klf8, Fhit, Epm2aip1, Ephx3, Lsamp, Cog5, Pla2g2f, Ttf2, Slc25a35, Zfp953, Gfra2, Mccc1, Angel1, Fndc9, Tnfsf11, Narf, Gm10045, Thap2, Vkorc1l1, Ttbk2, Prrt2, Zfp109, Nck1, Ylpm1,
Rcn1, Ppfia3, Ankdd1a, Optc, Kdm1b, Tbc1d16, Arhgef19, Pde1c, Tlcd3a, Gm38392, Kcnj16, Wnk4, Abi3bp, Abhd14b, Gm14391, Susd2, Arsi, Eef1akmt3, Tll1, H2-M5, Maf, Ccr10, Muc15, Tmem154, 4930438A08Rik,
Il20rb, Skint9, Steep1, Rgmb, Ercc6, Ell3, Dsg1a, Gabpb2, Tmem229a, Zscan20, Mmp15, Acox3, Cacnb4, Kcng4, Lgals12, Grhl3, Atg16l2, Slc16a9, Ago1, Tppp, Krtap3-2, Agtr2, Hhip, Lig3, Ninl,
Aifm3, Bace1, Tmem170, Trim37, Skint6, Skint3, Tnfrsf25, Acsl1, Zkscan8, Ntrk3, Cep350, Col8a2, Mia, Gldc, Dennd11, Fut1, Dsc3, Dnajc13, Slc39a3, Alox12e, Chrna3, F830045P16Rik, Chrnb4, 9030624G23Rik, Zbtb9,
Tmem35a, Kctd21, Efcab14, Kirrel3, Tmtc4, Rsl1, Siglecg, Nars2, Plxna3, Diras2, Kctd12, Abitram, Slc39a10, Alox12, Mapda, Nptx1, Zfp667, Sack1b, Wdr48, Adam4, Evi5l, Marchf9, Chml, Mmp9, Otogl,
Zfp108, Cilp2, Gal3st4, Ube4a, H2-M2, Neu3, Ikzf4, Fut2, Ramacl, Eps8l3, Clcn4, Adora2b, Ttc9c, Clec4g, Gm14151, Fam124b, Slc40a1, Tdrd3, Tmppe, Zfp719, Heph, Prrg4, Gpr162, Twsg1, Mroh6

Down-regulated or lower (250):
Capn12, Eif1, Nherf2, H2-T27, Tnfsf15, Sigirr, Pdcd6, Hint1, Elf5, Map3k5, Plekha3, Mrps9, Gda, Hyi, Ube2j2, Alg1, Dnaaf3, Smpd2, Emcn, Brms1, H2bc4, Phc1, Trafd1, Bhlhe40, Eif6,
Nqo1, Ier3, Sod1, H2-M9, Eif4ebp1, Ca4, Tnni3, Pelo, Vps16, Pop4, Pmm1, Id3, H2ac18, Mrps18b, Prkg2, Tmem259, Dll4, Isoc2a, Rad18, Pabpc1l, Ubald2, H1f2, She, Syt8, Gprc5a,
Crtc2, Smim20, Ift57, Gm15793, Zdhhc4, Prss27, Lfng, Atf4, Nr2f2, Slfn4, Pkp4, Snrpa1, Slc20a1, Golga5, Gm16378, S1pr1, Nfkbib, Ccl22, Tomm34, Cwc27, Rhbdd3, Miip, Lag3, Sap25, Dpm1,
Adrm1, Klf2, Fam3b, Myc, Arl6ip4, Smyd2, Lce3c, Hbegf, Ccm2l, Amigo2, Cyp21a2-ps, Ninj1, Myrip, Ier2, 1500011B03Rik, Cers2, Psg29, Dtnbp1, Aprt, Ltbr, 1700001J03Rik, Tie1, Xpa, Fxyd2, Tspyl2,
Tmem37, Dynlt1b, Clec1b, Ilkap, Ccno, Arhgap22, B3gat2, Cenatac, RP23-389K5.5, E4f1, Gm21083, Speer4e2, Gp1bb, Smarce1-ps1, Rasgef1c, Eid3, Cxcl13, Serpina3n, Sys1, Slc7a11, Bag5, Pdss1, Rnf220, Insrr, Abhd12b,
Atraid, Tac4, Junb, Zfp653, Ppm1a, Cyp1b1, Dusp1, Dpep1, Kdr, Myo1h, Gpx3, Wfikkn1, Tlk2, Egr1, Rbpms2, Slc35f6, Fnbp4, Slc25a28, Erfe, Egfl7, Kcmf1, Fbxo4, Mt2, Dpep3, Lce1e,
Zranb1, Als2cl, Npepl1, Azin2, Pear1, Lce1d, Psors1c2, Aldh3a1, Usf1, Selenbp1, Tnfrsf12a, Upp1, Tapt1, Trim24, Cabp4, Robo4, Rbfa, Slc50a1, Mrpl4, Usf2, Dnajc30, Spsb3, Sox15, Lce1c, Slc43a3,
Slc35b1, Aup1, Lce1k, Mgat5b, Eqtn, Or8b53, Cldn5, Adh7, Ppp1r12c, RP24-152F23.5, F7, Fam98c, Krt1, Eif4ebp3, Abcc3, Tmem192, Afap1l1, Apod, Mgst2, Ogfod2, Ccn1, Nt5c2, Qrfp, Rtca, Ccn3,
Chi3l1, Prkcg, Oprl1, Sgk1, Get4, Nr1h2, Cdk9, Pitx1, Cdk3, Nabp2, Phkg2, Trim8, Etv4, Il1r2, Fscn2, Pmaip1, Gsr, Phf7, Zfp36l2, Asic3, Sh2d5, F8a, Rnf25, Elk4, Rab11fip5,
Apold1, Lgals9, Scamp3, Ric8a, Xab2, Trir, Csrnp1, Abhd17b, Sharpin, Phc2, Tor1a, Npy1r, Ptbp2, Ugt1a7c, Tm2d2, Pglyrp1, Cebpb, Tamalin, Tmbim4, Ubxn1, Sfmbt1, Col23a1, Plcd3, Xylb, Pym1
